Gene set: BRD-K28120860_-666_MCF7_6.0_h_10.0_um
Species: Homo sapiens
Database: Harmonizome dataset LINCS L1000 CMAP Signatures of Differentially Expressed Genes for Small Molecules
Set type: small molecule perturbation
Association: gene-small molecule associations by differential expression of gene following small molecule perturbation
Measurement: gene expression by L1000 assay

Increased expression (64):
PPP2R5E, ASNS, DNAJB1, FGF2, ANXA11, CHAC1, MKNK2, TNFRSF21, FOSL1, SCGB2A2, AREG, OLFM4, GJA1, SGK1, CTTN, IFRD1, SLC7A1, VEGFA, SHMT2, MTF2, MARS1, LUM, CBS, 1060P11.3, PSAT1,
GDF15, FSD1, MAFF, DUSP6, PHLDA1, SCGB2A1, SLC38A1, STC2, PLIN2, AZGP1, CXADR, DDIT4, HMOX1, HBEGF, RCAN1, LOC100505650, DDIT3, MYC, SCGB1D2, QPCT, CA2, ARG2, CYP4B1, IGL, TRIB3,
WARS1, IL7R, LTB, SEMA5A, UPP1, RND3, CD44, GPM6B, UCP2, FOS, PDE4B, ALOX5, UGT2B28, HACD2

Decreased expression (44):
AGR2, AKR1B10, AKR1C3, ALDH1A1, ALDH3A1, CALM3, CEACAM6, CES1, COL4A5, CST3, CYP51A1, DAPK1, EFNB2, GSTA1, IDI1, IFITM1, IGFBP5, IL13RA2, INSIG1, KIF14, KRT17, KRT6A, KRT6B, KYNU, LDLR,
LIPG, MGP, MGST3, MRPL17, MSMO1, RNASE1, RRP8, S100A9, SATB1, SELENOP, SLC15A2, SLC1A3, SPRR1B, SQLE, STK26, TPSAB1, TPSB2, TSKU, TSPAN8
